# GSE57871 5 V 12 VORINOSTAT HUMAN

Organism: Homo sapiens
Source: Enrichr library RummaGEO DrugPerturbations 2025
Set type: genes differentially expressed after treatment with a drug or compound
Resource: https://rummageo.com/

Up-regulated or higher (701):
AAMDC, ABAT, ABCB1, ABCD2, ABCD3, ABHD1, ABHD2, ABHD6, ABHD8, ABTB3, ACAA1, ACADSB, ACOT8, ACOX2, ACSF2, ACSL3, ACSM3, ACSS2, ADARB1, AGTPBP1, AHCYL1, AHCYL2, AK1, AKR1B1, AKTIP,
ALAD, ALDH4A1, ALDH6A1, ALDOC, ANO10, ANXA5, AP2A1, APEH, APLP2, APMAP, AQP3, ARFIP2, ARG2, ARHGAP26, ARHGAP9, ARL15, ARL3, ARL8B, ARMCX3, ARRDC4, ASAP3, ASMTL, ASPHD2, ATP1A3, ATP2A3,
ATP4A, ATP6V0D1, ATP6V1D, ATP6V1E1, ATP8A1, B3GALT1, BBLN, BBS9, BCAS4, BCO2, BET1L, BLVRA, BLZF1, BMAL1, BMF, BMP8B, BSND, C1orf226, C21orf58, C6orf47, C6orf89, CA2, CA8, CACNA2D2, CACNB3,
CADM4, CALCOCO1, CALHM5, CALM1, CALR, CALU, CAMK1D, CAMTA1, CAP1, CAPN5, CAPSL, CASQ1, CBR4, CCDC184, CCDC3, CCDC80, CCND3, CCSER2, CD82, CD9, CDH15, CDK5, CDKN2D, CDON, CEMIP2,
CEND1, CETN2, CFH, CHCHD7, CHORDC1, CIAO1, CITED2, CKB, CKMT1A, CLBA1, CLDN1, CLEC16A, CLIC3, CLSTN3, CNTN1, CNTNAP2, COBL, COG2, COL15A1, COL5A3, COTL1, CPM, CPT2, CR2, CRABP2,
CRAT, CREG1, CRIP2, CRLF1, CRYM, CSRP1, CSRP2, CTIF, CTSH, CTSV, CXADR, CXCL17, CXCR1, CYB5R4, CYFIP2, CYP2U1, CYP4F22, CYRIA, DAAM1, DACT3, DCAF11, DCPH1, DCTN3, DDIT4L, DENND2C,
DHCR24, DHDDS, DHRS1, DHTKD1, DIABLO, DIPK1A, DIRAS3, DISP2, DKK1, DLX4, DMAP1, DMPK, DNAAF6, DNAI3, DNAJC1, DNAL4, DNASE2, DNM3, DOCK4, DPM1, DPYSL2, DPYSL5, DYNLT3, EDA, EFNB2,
EFR3A, EGFL7, EIF2B2, EIF4EBP2, ELL2, ELOVL3, ENO2, ENPP1, ENPP2, ENTPD2, EOLA2, EPG5, EPHB2, EPHB3, EPHB6, EPPK1, ERG28, ERICH2, ESAM, ETFBKMT, ETHE1, EVI5L, EXOC1, EXT1, FA2H,
FAM107B, FAM117A, FAM120B, FAM171A2, FAM220A, FAM8A1, FAM91A1, FBH1, FBXO25, FGFR1OP2, FGFR3, FKBP1A, FN1, FOXO6, FRMD6, FST, FUCA1, FXYD6-FXYD2, FYN, FZD4, FZR1, GALT, GARIN1B, GAS2L3, GCA,
GCHFR, GDE1, GLCCI1, GLCE, GLIPR2, GLRX, GLRX5, GLYAT, GM2A, GMCL1, GMDS, GMNN, GMPR, GNAI2, GNG7, GNLY, GOLGA6D, GOLGA7, GOLGA7B, GOLGA8M, GOLM2, GPATCH11, GPR155, GPR19, GRHL1,
GRHL3, GRK5, GSN, GTF2B, GXYLT2, HABP4, HADHB, HCFC2, HDAC3, HEBP1, HEYL, HIVEP3, HLA-A, HLA-B, HLA-DMB, HLA-DQB2, HLA-E, HLTF, HMG20B, HMGCR, HOMER2, HOXA1, HPCAL4, HPS3, HS1BP3,
HSD17B7, HSDL2, HTR3A, HYKK, IDH1, IDH2, IDI1, IFI30, IFI6, IFIT1, IFT172, IFT22, IFT52, IFT57, IFT70A, IFT80, IFT88, IGBP1, IGSF3, IGSF8, IL17RD, IL1RAP, ILK, INPP5F, INPP5K,
INSIG1, IRF6, ISG15, ITGA2, ITM2C, IZUMO4, JAK1, JPT1, KALRN, KCNJ10, KCNMB4, KCTD17, KCTD21, KHDRBS3, KHK, KIAA0513, KIF20B, KIF5A, KIFAP3, KLRG2, KREMEN1, KRT19, KRT8, LAMP3, LARGE1,
LCMT1, LGMN, LGR4, LHFPL6, LIFR, LLGL2, LMBR1L, LMCD1, LOXL2, LPCAT2, LPCAT3, LRRC15, LRRC20, LRRC32, LRRC49, LTA4H, LYPD3, LYPD6B, MAGEA2B, MAMSTR, MAN1A1, MAPK8IP1, MAPK8IP3, MAPT, MARCHF2,
MARCHF3, MARK4, MBOAT2, MED20, MEGF9, MEIS3, METAP2, MICA, MIMS2, MINPP1, MIPEP, MLF1, MLLT3, MLXIPL, MMD, MMP1, MMP15, MMUT, MOB3B, MOSPD3, MPC2, MPND, MPP2, MRPL10, MRPL55,
MT1X, MT2A, MTRES1, MTRF1L, MYO1E, MYORG, NAGK, NATD1, NCAM1, NCOA4, NDUFA8, NECAP1, NEDD4L, NEDD9, NEO1, NEURL1B, NFS1, NGFR, NHERF1, NKD2, NKX6-1, NME7, NOMO1, NPHP1, NPRL2,
NPTN, NRBP2, NRGN, NUDT6, OASL, OAT, OAZ2, OLFML2A, OPTN, ORMDL3, OSBPL6, OSBPL9, OSER1, OSTF1, OTUB2, PABIR2, PABIR3, PADI2, PADI3, PAG1, PAIP2B, PAPSS1, PARM1, PAX5, PBX1,
PBXIP1, PCCA, PCMT1, PCTP, PCYOX1, PCYT2, PDE2A, PDZD2, PEG10, PELI1, PEX16, PGM2L1, PGPEP1, PHKG2, PHOSPHO1, PIGM, PIGN, PIK3C2B, PINK1, PITPNM1, PLCD1, PLCD4, PLCG2, PLK5, PLPPR2,
PLS1, PLXNA3, PMEL, PMM1, PNPLA2, PNPLA8, POLR3GL, PPL, PPM1J, PPP1R14C, PPP1R16B, PPP1R2, PPP2R3A, PPP2R5B, PRADC1, PRAG1, PRDX2, PREX1, PRIM2, PRKAR2B, PRKCA, PRKCSH, PRPF18, PRSS23, PSD2,
PSMB8, PSMB9, PTGR1, PTK2B, PTPRU, PTTG1IP, PXK, PXMP4, QSOX1, RAB37, RAB3A, RAB3B, RAB3IP, RAB6B, RABGAP1L, RADX, RAET1G, RAMAC, RAP1A, RAP2A, RASD2, RASSF8, RCAN2, REEP6, REPS2,
RETSAT, RGMA, RGS9BP, RHOU, RIMS3, RND1, RND2, RNF11, RNF128, RNF138, RNF24, ROGDI, RPS6KA2, RPS6KB2, RRAGA, RSU1, RTN2, RUMY2, RUNDC3A, RUNDC3B, RUSF1, RWDD2A, SAP18, SAR1A, SCGB1D1,
SCML1, SCN9A, SCRN3, SDCBP, SEMA3C, SEMA4F, SEMA6A, SEPHS2, SEPTIN3, SEPTIN4, SEPTIN6, SERPINE2, SERPINI1, SESN3, SGK1, SGPP2, SGTB, SHFL, SIRT2, SKAP2, SLC12A2, SLC16A10, SLC25A23, SLC25A4, SLC26A2,
SLC26A6, SLC30A3, SLC31A1, SLC35A2, SLC35D4, SLC36A1, SLC37A4, SLC38A1, SLC38A12, SLC38A3, SLC38A9, SLC39A2, SLC46A3, SLC49A4, SLC4A8, SLC60A2, SLC68A1, SLC7A8, SLC9A1, SLC9A7, SLCO3A1, SLFN12, SLIT2, SMAP2, SMIM10L2B,
SMIM14, SMPD1, SMYD3, SNAI3, SNAP23, SNAP47, SNN, SNPH, SNTA1, SNX1, SORBS1, SORT1, SPNS2, SPRTN, SREBF1, SRXN1, SSBP2, ST3GAL5, ST6GALNAC3, STARD5, STAT2, STAT3, STAT4, STC1, STIMATE,
STK24, STMN2, STMN4, STON2, STRBP, STRIP2, STX7, STXBP1, SUN1, SUOX, SYAP1, SYT1, SYT7, SYTL2, SYTL5, TAB3, TAC4, TAFA3, TBC1D10A, TBC1D16, TBC1D23, TBPL1, TC2N, TDRD7, TDRKH,
TEX11, TEX2, THEM5, TIAM2, TIMM17A, TIPARP, TLCD4, TM7SF2, TMCC2, TMCO1, TMEM120A, TMEM184C, TMEM25, TMEM50B, TMEM63C, TMEM92, TMOD2, TNFRSF11A, TNIK, TOM1L2, TOX4, TPI1, TPMT, TPPP, TPRG1L,
TPST2, TRAPPC4, TRIM15, TRIM3, TSPAN13, TSTD1, TTC13, TTC21A, TTYH1, TUBA1A, TUBB4A, TUFT1, TXNDC16, UBE2L6, UBL4A, UBTD1, UCP2, ULBP2, UNC119, UNC5B, UROS, USH1C, USP20, VAMP3, VAT1,
VDAC2, VGLL3, VIPAS39, VPS11, VPS39, VPS41, VSIG2, VSIR, VTA1, VWA3B, VWA5A, VWA5B2, WASHC5, WDFY2, WDR5B, WDR91, WDTC1, WRAP53, YIF1B, YIPF1, YPEL2, ZC3H10, ZCCHC17, ZDHHC6, ZER1,
ZMIZ2

Down-regulated or lower (1084):
TNFRSF1A, COIL, PARP4, UBA2, WDR36, GOLPH3, PSMD11, CLCF1, METTL3, ADGRG6, ZDHHC4, FOSL1, MAP2K7, NRG4, PARVA, ATF7, INTS2, CDC42EP1, RABGGTA, DPEP3, C1QBP, FADS2, F12, NCBP3, RPP21,
U2AF2, HOXA11, STOML2, EPCAM, PTPMT1, B4GALNT1, NDUFAF6, WDR12, EVPL, MAPK12, SRRM2, SMARCB1, ERH, E2F3, RAB43, RAD23B, CCDC86, LGALS8, MTHFD1L, HECTD1, VDAC1, CDK4, FZD6, SMURF2, MTMR2,
ENO1, TLCD3A, NFE2L2, SLC19A1, DARS1, CHST15, RAD23A, XPO1, TMEM214, TTC27, POLR2D, SLC25A6, CCDC88B, SLC9B2, MACROH2A2, BCL2L1, PDS5A, KCNN4, GTF2I, CYRIB, SRSF3, UBE2E1, TXNL1, ATXN10, XPO7,
BTBD1, SPCS2, RCC1L, RIOX2, TPM4, UBE2D3, TAF9B, GTPBP6, SEH1L, TRMT2B, MTCL2, LETM2, WRN, HNRNPUL1, WSB2, MEST, EHBP1, TFCP2, LPAR2, VPS54, MAPKAPK5, ASAP1, EPN3, SRMS, ECSIT,
SARS2, PATZ1, MYO19, PYM1, NCS1, SNX5, METTL4, WDR43, PPP5C, KLHL42, CLPB, ESYT2, LETM1, ABHD4, SPATS2L, PAFAH1B1, TIMCC, RFK, RAMP1, DOCK7, CPNE2, GNL3L, MAP4K4, MTHFD2, PBDC1,
KMT2D, TFDP1, PAICS, LSM12, HRNR, BCAR3, L3MBTL2, ZFHX4, TMEM39A, PLOD3, C1QTNF6, BEND3, MRPS2, TBC1D9B, GJB3, FAM171A1, AKT1S1, NSUN4, ATIC, CCNB1, RHNO1, DBNDD2, PNO1, PLD6, PPP2R2C,
PSMA7, PTK2, PDE4B, PARP14, NOL3, PLPP2, RCE1, DGKG, CLIP1, XIAP, PRPSAP1, PSMG1, HNRNPDL, BCS1L, VSIG10, MCMBP, ADNP, SLC25A26, BRIX1, CTPS2, SNRPD2, HMOX1, LETMD1, NGRN, CREBBP,
ARPC1B, IMP4, ANP32B, TRIM65, PHF2, SLC38A5, PIGW, GALR2, PTPRA, RBM47, MRPL15, SBNO2, ENOSF1, NDC1, DOT1L, NSD2, DSC3, SACK1B, SH3KBP1, HOXA9, TLR6, TXNDC5, TACR1, TUBB6, DTX3L,
MLKL, EIF4A1, ACTR3, AZIN2, SLC16A1, CDK10, SH2D4A, ARHGAP31, SCARA3, RFFL, KIF21A, RBM10, TRAF4, EIF4B, PHKA1, ZMYND8, HAUS8, XPOT, GINS3, TIRAP, BDH1, HOXB7, ANO1, TRIM47, ATP2C1,
SMYD2, TIA1, NMT1, MED24, RNF138, CAMKK1, PFN2, WDR77, YARS1, HMGN2, SINHCAF, CFLAR, SLC16A14, EREG, DEAF1, CCT4, ISOC1, ZNF628, TPD52L2, HSPB8, SHLD2, BCL7C, TRIB3, IPO5, IRS1,
MYO5C, VAV1, GSE1, SRSF8, KCMF1, STK39, NR1D2, GFER, C6orf132, SLC25A13, TAF4B, FAIM, EIF3G, CTBP2, VRK2, DEGS1, PLPP5, GNAQ, ANAPC7, TUBA1B, MAGOHB, PKN2, POLR3C, LRRC8A, DYRK1A,
PPP1R26, YWHAE, KBTBD2, SLC25A22, PNISR, ZC3H7B, LSM6, PHF19, PRKAA1, FLVCR1, UBTF, POLGARF, IFRD2, EXOSC8, NRIP1, ATP9A, PIK3CA, PSMC6, FAM216A, AK4, TP53I3, CHRAC1, SYNCRIP, C11orf58, METTL1,
ABCC2, RBPMS2, UBQLN4, SYNE4, SETD1B, UBAP2L, ZNF714, UCK2, NUBP2, MRPS35, TOPORS, LMNB1, MYO5B, MBTPS1, IL15RA, TRIM8, TM4SF18, ZFX, PHF5A, CRKL, TBC1D30, SMIM44, MRTO4, NUDT15, SOCS6,
TOP1MT, ZBTB2, DRC8, PRRC2A, REV3L, NUP35, TNNT1, PSMD7, EIF3D, MISP, CIAPIN1, HNRNPL, PEX14, BICRAL, ST20-MTHFS, SLC18B1, CTPS1, GATAD2A, NFIX, MKX, MRPL19, GRAMD1B, UBE2L3, PQBP1, MLLT6,
RSAD1, PIEZO1, CCT3, LZTS2, NUMBL, TRIM16, EIF6, ADGRA3, ZNF142, SPAG7, TIMM22, MCUR1, CMTM3, ZFP64, IGF2BP3, SPINDOC, TRIM56, RASSF3, SMOX, SLC35D1, EMP1, SNX9, MRPS18B, HIGD2A, GART,
GBE1, SMARCC2, TMEM18, EMB, LAD1, ARTN, ZNF484, DHRS3, TAX1BP3, ZBTB35, ZBTB38, LIN9, THAP3, FAM120A, CRTC3, PTGES3, HACD2, SLC25A15, BCL7A, MYG1, PUF60, NUP54, PPAN-P2RY11, TLE5, PSMB7,
DIAPH1, ZNF644, KCTD3, EPHA2, PPP2R1A, HNRNPD, ZNF367, DENND11, CUEDC1, RHOBTB3, YRDC, TMEM39B, FBXW4, MTDH, ABCE1, RNASE3, TFE3, SLC29A1, BRI3BP, TMEM268, PRPS1L1, PRXL2C, RPS10-NUDT3, MYBBP1A, MGRN1,
URI1, SLC38A2, UHRF1, PUM3, EIF3J, QDPR, PAN3, WDR46, ASAP2, USP24, EPDR1, IARS1, AMMECR1, ADCY8, IDE, SH3BP2, PSMD5, EIF4G2, SMAGP, GDNF, HOXA3, UBE2J1, COMT, PSMC3, DAXX,
NMI, PLAU, ERLIN1, CYP4F11, TNFAIP2, MARVELD2, CDK2AP1, APOBEC3C, ZNF532, PRKAR1B, TANGO6, TRAP1, RNASEH1, CCDC6, NCOA3, KLK6, KLHDC7B, NLN, HS6ST2, MORF4L1, MYD88, PRG2, TP73, SDC1, DOCK5,
MTFP1, COPS3, BABAM1, DARS2, SEC61A1, CENPV, DDR1, N4BP2, DYNC1LI1, RAVER1, TRIM44, MAP3K20, CALHM2, PKP3, CORO7-PAM16, ANAPC15, EXOC5, REPIN1, EMG1, MRPL9, HDGF, NACC1, CCT5, DUSP3, BCL9L,
NSMAF, MYOF, ZNF689, RPRD2, UNG, CTBP1, DKC1, SLC7A11, PHTF1, SLC5A6, ELF4, MSANTD3, GTPBP4, URGCP, MAZ, PWP1, MRGBP, VPS35L, ZCCHC2, LRRC41, TCOF1, CCT6A, SHISA5, OCIAD1, LAMA2,
NFKBIA, UFC1, CCDC137, MTA1, EPC2, TUBB, ATL3, EIF5AL1, KIRREL1, NAE1, ZMYM3, CNBP, DUS2, HNRNPK, XBP1, CMAS, AMPD3, RUSC2, RMI1, MTUS1, HCFC1, GPR75, MPDU1, TENT4A, NME6,
PSMC2, DDX18, KLHDC3, TFPI, TM9SF3, CSDE1, ANKRD11, LONRF1, DCTD, GMPS, KDM2B, CMBL, VKORC1L1, RAP1GAP2, RARG, WDR83OS, PTPRF, CNOT9, THAP4, ITPA, TRIML2, DNA2, CERS2, TP53, HPS1,
ANGEL2, ERRFI1, DCTN4, DDRGK1, OXA1L, ANKRD39, IGF2BP2, NFKB1, UNC13D, POLR1G, ARL2BP, TGOLN2, NCOR1, PTPN12, RNF44, SLC36A4, SYDE1, SZRD1, PEMT, COL9A2, NR1D1, LRP12, COPRS, RPN1, HAUS2,
KCNK3, DIP2C, MCRS1, POMGNT1, RBM8A, TOR1A, EXOSC2, TRPM2, AHSA1, FAM219B, CCDC59, DPP3, PM20D2, CCNI, LINGO1, MOGAT1, RCC2, CARNMT1, INTS10, ANKRD40, RXRA, PSAT1, IL27RA, RBMX, GPRC5C,
ITPRID2, DMKN, ZXDB, VPS36, TRAF3, PPP1R14B, TFAP2E, CAV2, VAPA, RTKN, SIAH1, SSH1, ANKRD44, ATN1, SERPINH1, TMEM87A, STAMBPL1, BUD13, CCNB2, ADGRF1, SMPD4, GEMIN4, PRKACB, TYMS, ARHGAP1,
AP5M1, MFAP2, ATP11A, TET3, AGPAT5, CKAP4, TMED1, CUL4A, PARL, AVEN, TMEM216, PEF1, PRRC2B, TSEN2, LRSAM1, REPS1, JDP2, HTATIP2, FAM169A, JADE2, SLC7A1, IRF2BPL, TJP2, ZBTB1, PLAUR,
PSMA1, ETF1, SLC38A1, PRDM4, MEPCE, SLC7A5, UBE2Q2, HDAC7, NHSL3, ACOD1, CTDSP1, DHX35, GTF2IRD1, SLC29A2, TSR1, CSE1L, PYGL, CENPN, ELP5, UGDH, GRPEL2, RCN1, BUB1B-PAK6, FUCA2, CANX,
CCDC22, TRAF3IP2, SLC10A3, BORA, RBFOX2, EI24, FERMT1, B4GALT5, LRFN4, BTN2A1, PALB2, TTLL12, KCTD1, LRIG3, CAPN2, TCF12, STT3A, AIFM2, ANXA3, DUS3L, ZBED3, B4GALT2, MPZL2, MRPS26, TMEM51,
CCND1, ELAC2, ARID1A, TICAM1, NOB1, NR2F1, LASP1, NELFCD, ZC3H11A, DNAJB12, MALT1, UTP4, SLTM, HFE, SPRY4, ZC3HAV1, PSMC5, IVNS1ABP, MTA3, WDR6, TESMIN, CYP20A1, IL1R1, LARP1, LITAF,
UBE2K, SNX10, SLC1A3, PBX2, RIPK1, ATF7IP, CSNK1D, HOXB8, QSER1, STK35, NLE1, ZNF621, TBL1X, ATXN7, SRCAP, SFXN1, MDM2, STRN4, YJU2, FHL2, PUS7, CHCHD5, COLGALT1, B4GALT3, TRIP6,
TOR3A, NUDT3, RPS19BP1, CKS1B, PPIF, AKAP1, WDR13, PLP2, RPS6KA4, HDHD5, EMP3, SENP6, NTSR1, WDR4, ZMYND11, EHF, SORBS3, RREB1, ANXA7, MALL, RAN, MTPAP, EVA1C, INPPL1, SP140L,
NOP16, SLC3A2, HMGA2, CLN6, TBL1XR1, TNIP1, AKT2, RNF217, PSMC1, LRRC37B, BCL2L13, FAM13A, PCDH7, PMF1-BGLAP, DIS3L, ATF5, IFNGR2, MEMO1, TNRC18, KIAA1143, LARS1, RANBP1, NT5E, INTS14, BICD1,
SRSF7, FAM241B, YARS2, GRPEL1, FYCO1, GPBP1L1, NFYB, DOLPP1, USP13, MRPL49, PSMC4, ERBB2, NAT8, ADSS2, IER3, GPD2, MANEAL, MAIP1, TMEM201, FAM3C, FLII, RBM7, AKAP12, ITGB5, SUMO2,
ALYREF, ANAPC1, PSMD4, PIGU, SEL1L3, CAPZA1, SNRNP40, MSL1, DYRK2, TTC39A, DCPS, FBXO7, SMG9, FBXO4, PLAA, ELFN2, ADCY7, BAG2, IL6R, CUL1, CEP20, STC2, DOCK1, RGS19, CHCHD4,
LPAR1, PXDN, NDST1, CC2D2A, NADK2, PHLDA1, CMPK1, POGK, USP22, TYW3, EEF1A2, MDFI, SMAD3, FKBP4, DNLZ, SMYD5, YAP1, SNRPA1, ARID1B, AEN, SACK1H, TFR2, ESRP1, SET, PSMD8,
EPRS1, PDCL3, SNRPB, PHLDB2, TIMM21, ZDHHC18, KAT6B, SNRPF, CHST3, ZFP91, CSK, GAS6, TFG, EIF2S2, SLC20A1, MICALL1, CCNE1, PHC2, NCKAP1, POLE3, BUB3, MOGS, SEPTIN9, DDX17, MTO1,
LANCL2, SLC35B1, PRMT1, UBA5, TMEM35B, UBXN4, WDR74, COPZ1, METTL8, MAPK1IP1L, ALKBH6, SLC35F2, MAK16, APRT, CPSF7, ITPRIPL2, FBXL19, KCTD15, TXNDC15, MRPS27, FURIN, HOXA10, RBBP4, POGLUT3, MAPK6,
PTPRJ, GPAT2, FBXO6, EOGT, CLIC1, BLTP3A, ADI1, NDUFS2, AP5S1, EIF4G3, SLC37A1, AP2B1, MRPL3, UBIAD1, TYRO3, ABCB10, EXOSC7, TMX2, DCLRE1A, SMCO4, UBE2Z, HIPK3, CDC16, SRPRA, GTF3C6,
RCC1, UBQLN2, SRC, ATP2A2, FGF13, C1orf174, DERA, ARID2, ZMPSTE24, KEAP1, KAT2A, E2F4, FBXO30, SIRPA, DCBLD2, ALDH3B1, DENND2D, MSN, PAIP1, DPP9, MLXIP, DPH7, RYK, BID, ARHGEF2,
MYO1E, PSMB6, PSMD14, SLC43A3, FAF1, MFHAS1, RPL7L1, PCDHB16, BANF1, SFXN4, WTAP, UNK, TRMU, RINL, SETD7, GATB, MVB12B, PGAP4, PVR, TRMT13, MDFIC, COMMD4, PHLDA3, LATS1, SCRN1,
ZPR1, ZNF518A, STAG2, COA7, TFB2M, NUP88, TFAP4, PSMB2, SLC39A1, PSMB5, SH3RF1, ATE1, TMEM109, SEMA4C, MAPK13, IPO7, MGAT4B, TASOR2, PRMT3, SCAMP4, TLK1, KDM2A, SERPINB8, CAV1, USP7,
MTX1, ZC3H12C, POM121C, M1AP, CEP170B, TBC1D5, DNAJC17, LIF, ADAM17, RTCA, OTUD4, TNFRSF10A, DSCAM, ALDH18A1, AHCY, WIZ, NACC2, HOMER3, MLST8, BIN1, SMARCE1, PPRC1, NPAS2, BTBD6, NIP7,
LTBR, RIN3, LIMK1, REXO2, ECPAS, ZNF777, ACBD6, TRIP12, TRIM13

Study: GSE57871
